# Fluvoxamine (maleate)_hTERT-HPNE

Organism: Homo sapiens
Source: Harmonizome dataset Tahoe Therapeutics Tahoe 100M Perturbation Atlas
Set type: drug perturbation
Association: gene-drug perturbation associations by differential expression of gene following drug perturbation
Measurement: gene expression by RNA-seq

Fluvoxamine (maleate) perturbation in hTERT-HPNE cell line (Tahoe Therapeutics)

Increased expression (100):
VIM, B2M, TMSB10, INHBA, AKAP12, HLA-B, HSP90B1, TIMP1, MT2A, STC1, TPT1, RPS12, SPARC, HSP90AA1, FTL, CD44, FTH1, RPS8, RPL37A, RPL35A, NDRG1, FN1, RPS3, EIF1, RPS6,
MYH9, EEF2, RPL12, PRRC2C, JARID2, SERPINE1, RPL23, HLA-A, PTMA, RPS27A, RACK1, ENO1, RPL9, CALR, HSP90AB1, NPM1, RPLP1, RPS19, CXCL8, RPL26, RPL11, RPS17, PLOD2, NAP1L1, RPL31,
HIVEP2, CALM1, FMNL2, LDHA, TPI1, TMSB4X, KTN1, RPS14, RPL37, LIMS1, PCBP2, ADM, TGFBI, SFTPA2, TRIO, ANKRD12, ITGB1, RPL27, RPL5, VEGFA, PPP1R15A, SRRM2, RPLP0, ZFP36L1, ASPH,
KCNMA1, RPL34, ATF4, P4HA1, SERPINE2, LGALS1, PGK1, CSDE1, RPLP2, RPL17-C18orf32, RPL19, ZSWIM6, RPS13, PRELID2, CANX, BNIP3L, NUCKS1, HDAC9, DSCAM, RPS4X, CEMIP, TMEM158, CD59, MAGI2, ALCAM

Decreased expression (100):
- MMP1 (matrix metallopeptidase 1)
- COL6A3 (collagen type VI alpha 3 chain)
- EMP1 (epithelial membrane protein 1)
- ABI3BP (ABI family member 3 binding protein)
- PRKG1 (protein kinase cGMP-dependent 1)
- OXR1 (oxidation resistance 1)
- ADAMTS12 (ADAM metallopeptidase with thrombospondin type 1 motif 12)
- ZEB1 (zinc finger E-box binding homeobox 1)
- SEPTIN11 (septin 11)
- ADGRB3 (adhesion G protein-coupled receptor B3)
- COL1A1 (collagen type I alpha 1 chain)
- CAVIN1 (caveolae associated protein 1)
- EXT1 (exostosin glycosyltransferase 1)
- ARHGAP24 (Rho GTPase activating protein 24)
- FRMD4A (FERM domain containing 4A)
- OSMR (oncostatin M receptor)
- SIPA1L3 (signal induced proliferation associated 1 like 3)
- UACA (uveal autoantigen with coiled-coil domains and ankyrin repeats)
- RAI14 (retinoic acid induced 14)
- SLC8A1 (solute carrier family 8 member A1)
- ADAMTS6 (ADAM metallopeptidase with thrombospondin type 1 motif 6)
- DIAPH2 (diaphanous related formin 2)
- GAPDH (glyceraldehyde-3-phosphate dehydrogenase)
- COL4A2 (collagen type IV alpha 2 chain)
- SASH1 (SAM and SH3 domain containing 1)
- ADAMTS16 (ADAM metallopeptidase with thrombospondin type 1 motif 16)
- KIAA1549L (KIAA1549 like)
- ATP13A3 (ATPase 13A3)
- FBN1 (fibrillin 1)
- SOD2 (superoxide dismutase 2)
- PDGFRB (platelet derived growth factor receptor beta)
- VCAN (versican)
- HMGA2 (high mobility group AT-hook 2)
- GREM1 (gremlin 1, DAN family BMP antagonist)
- HAS2 (hyaluronan synthase 2)
- DKK3 (dickkopf Wnt signaling pathway inhibitor 3)
- MON2 (MON2 regulator of endosome-to-Golgi trafficking)
- CCDC102B (coiled-coil domain containing 102B)
- P4HA2 (prolyl 4-hydroxylase subunit alpha 2)
- BIRC6 (baculoviral IAP repeat containing 6)
- PRRX1 (paired related homeobox 1)
- RFX8 (regulatory factor X8)
- NAV1 (neuron navigator 1)
- HDLBP (high density lipoprotein binding protein)
- LOX (lysyl oxidase)
- SMURF2 (SMAD specific E3 ubiquitin protein ligase 2)
- COL3A1 (collagen type III alpha 1 chain)
- RASAL2 (RAS protein activator like 2)
- SEMA5A (semaphorin 5A)
- CHSY1 (chondroitin sulfate synthase 1)
- CHSY3 (chondroitin sulfate synthase 3)
- SOCS5 (suppressor of cytokine signaling 5)
- AKT3 (AKT serine/threonine kinase 3)
- USP9Y (ubiquitin specific peptidase 9 Y-linked)
- PAMR1 (peptidase domain containing associated with muscle regeneration 1)
- MAP4 (microtubule associated protein 4)
- GLI2 (GLI family zinc finger 2)
- EHD2 (EH domain containing 2)
- ANKRD28 (ankyrin repeat domain 28)
- TSHZ3 (teashirt zinc finger homeobox 3)
- EBF1 (EBF transcription factor 1)
- SNAI2 (snail family transcriptional repressor 2)
- SPRED1 (sprouty related EVH1 domain containing 1)
- TFPI (tissue factor pathway inhibitor)
- CREB3L2 (cAMP responsive element binding protein 3 like 2)
- ANTXR2 (ANTXR cell adhesion molecule 2)
- SEC24D (SEC24 homolog D, COPII component)
- CYTH3 (cytohesin 3)
- REV3L (REV3 like, DNA directed polymerase zeta catalytic subunit)
- NID2 (nidogen 2)
- DDR2 (discoidin domain receptor tyrosine kinase 2)
- SPRY4 (sprouty RTK signaling antagonist 4)
- DLC1 (DLC1 Rho GTPase activating protein)
- GPCPD1 (glycerophosphocholine phosphodiesterase 1)
- KLF7 (KLF transcription factor 7)
- GLG1 (golgi glycoprotein 1)
- EIF4G3 (eukaryotic translation initiation factor 4 gamma 3)
- TMEM263 (transmembrane protein 263)
- GOLT1B (golgi transport 1B)
- AHNAK (AHNAK nucleoprotein)
- CDK17 (cyclin dependent kinase 17)
- WDFY2 (WD repeat and FYVE domain containing 2)
- SPRED2 (sprouty related EVH1 domain containing 2)
- SORBS2 (sorbin and SH3 domain containing 2)
- CAV1 (caveolin 1)
- PDE3A (phosphodiesterase 3A)
- SBF2 (SET binding factor 2)
- APPBP2 (amyloid beta precursor protein binding protein 2)
- USP3 (ubiquitin specific peptidase 3)
- NOTCH3 (notch receptor 3)
- ARHGAP35 (Rho GTPase activating protein 35)
- COL1A2 (collagen type I alpha 2 chain)
- WDR26 (WD repeat domain 26)
- MED13L (mediator complex subunit 13L)
- SNTB1 (syntrophin beta 1)
- COL6A1 (collagen type VI alpha 1 chain)
- DST (dystonin)
- RIN2 (Ras and Rab interactor 2)
- CAPZA1 (capping actin protein of muscle Z-line subunit alpha 1)
- BLTP1 (bridge-like lipid transfer protein family member 1)
